MEK inhibitor (MEKi -AZD6244) 10127622 human GSE55624 sample 3251
Homo sapiens, Enrichr library Drug Perturbations from GEO

Study: GSE55624
Set type: genes differentially expressed after treatment with a drug or compound
Resource: http://www.ncbi.nlm.nih.gov/geo/

Up-regulated or higher (274):
UCP2 MT-CO3 RPS27L IFI30 NR2F1 LPCAT1 RALA PLAUR SLC22A5 ANKRD20A5P CDC42EP3 HLA-A NUAK1 RPL26L1 YIF1A SH3BP5 TMEM14C FUT1 RPL41 SLC2A3 TP53I3 SLC30A1 TGFB1I1 TOMM7 CELSR3
SLC1A3 VBP1 POLR2I NUAK2 PIGF DSTN KRTAP3-1 CRIM1 MCAM MISP DTX3L TMEM45A CXCL16 VSTM1 MICA FAM171A1 KRT5 BMP4 MT2A TMEM230 RCN1 ZXDA CAV1 OPHN1 SEC31A
EHD2 AMZ2 RFX5 HLA-C F3 L1CAM MYH9 TCTA ACTG1 DUSP14 CCDST PDLIM1 ACTN4 LOC100509764 MT-ND2 FLNA DYNC1I2 RPL21 RNF11 RIN2 MT1H MT1F EHHADH RGS9 CAPNS1
PPIC JUN PRDX6 SELENOW FTH1P5 TAX1BP3 ASNS ACOT9 CKMT1A SCRN1 NMT2 RND3 MYL6 ZNRF3 ATP6AP1 H2AC11 MYL12A TUBB2A SNX18 ZNF625 TUBA1A TRAK2 MT1HL1 UGT1A10 RGCC
DYNLL1 TUBB2B MAP1B PPCS GLTP CAPG CXADR COMMD8 MAP4 CRIP1 RPL26 IK PFN2 ANXA2 HSPB1 CIRBP BEX3 CST7 TRIM29 GXYLT2 HMGCS1 SMAP1 NABP1 CXCL14 CALR
KRT81 MIR21 CHP1 TCEAL4 CD24 SND1 STC2 HMGB3P1 RBKS ATRAID CDKN2B CEMIP2 GADD45B OPTN CCN1 TNIP1 IFITM3 CST2 FKBP9 TSPAN31 SYNGR2 HEBP2 PLS3 PPME1 SNX10
ECH1 LAMP3 YWHAQ CLPTM1L VAMP8 SMIM14 YWHAG SPANXA1 CHCHD3 MYADM CLDN7 MTCH1 HSPA5 MYL9 INAVA GABARAPL1 RPL11 KRT13 STEAP1 CDH1 PRAG1 DNAJB2 MAB21L4 TVP23B OS9
KRT19 PPL SAA4 SLC44A2 NDUFS5 RBP7 ORMDL2 BTBD1 ANXA2P2 MB21D2 RAB31 REEP5 ABAT UGT1A4 ACTB SLC25A43 ASS1 WBP1L NARS1 ZNF185 TRIM16 IL32 HEG1 KRTAP2-3 MLLT11
ANXA3 RAB13 TM7SF2 GALNT7 LMAN2L CLU ZNF260 HDGF TPM1 IFITM2 CSRP1 PHYH JUP ZNF284 PTBP3 ATP5MK PPP2R3A EZR PSTPIP2 AP3S1 MSMO1 ALDH2 EIF6 CDKN1A NPC2
TMC4 RAP2B RAB6C BAMBI GDI1 SFN HLA-B CST1 RPS13 TACSTD2 DCAF6 CAV2 AJUBA CKAP4 MPZL2 ARL6IP5 TMEM139 QPCT LOC100507328 SYK SAA2 COX8A MT1E CCDC3 GNG10
PDZD11 ARMCX6 TP53INP2 MTMR2 TNNC1 LOC100508591 TPM4 ZNF45 LOC100505584 PODXL TAX1BP1 PNMA1 PSMC4 RPS27 MT1X CUL4B COTL1 UBE2E2 H2AC25 SUCO KRT80 TUFT1 VAT1 KRT23

Down-regulated or lower (326):
AATF, ABHD3, ABLIM1, ABTB3, ACYP1, ADNP, ADORA2B, AFAP1L2, AHCY, AKAP12, ALDH1A3, AMD1, ANKRD1, ANKRD28, ANLN, ANP32B, ANXA6, AP1S2, APOBEC3C, APOBEC3G, ARHGAP12, ASAP2, ASF1B, ATF1, ATOX1,
AURKA, BANF1, BNIP3L, BUB1B, C16orf54, C1QBP, CBFB, CCDC43, CCND1, CCNE2, CCNG1, CCP110, CCT5, CDC7, CDCA4, CDCA5, CDCA7L, CDK1, CDK8, CENPH, CEP78, CHEK1, CHST11, CIAO2A, CIP2A,
CKS1B, COA6, CORO1C, COX20, CPOX, CRIPTO3, CTDSP2, CTNNAL1, CXCR4, CYB5B, DBF4, DCBLD2, DCK, DCLK1, DCPH1, DCUN1D3, DDX18, DDX5, DENND6A, DHFR, DHRS3, DNAJB1, DNAJB6, DNMBP, DPYSL2,
DTL, DUSP5, DUSP6, DUT, E2F7, EAPP, EBNA1BP2, EDAR, EEIG2, EGR1, EGR3, EIF1AX, EIF4A3, EIF4B, EMP1, EN2, EPAS1, EPHA2, EPHA4, ERRFI1, ETV3, ETV4, ETV5, EXOSC8, EZH2,
FABP5, FAM171B, FANCI, FANCL, FAT1, FBXO5, FEN1, FGF13, FGF19, GABPA, GCH1, GINS1, GJB1, GLI3, GLOD4, GLRX, GLRX5, GLUD1, GMNN, GOLPH3, GPR137B, H1-0, H2AZ1, H2BC11, H3C3,
HAT1, HJURP, HMGA1, HSD17B11, HSP90AB1, HSPA1B, HSPH1, IER2, IER3, IER5, IFRD2, IGFBP3, IGFBP4, IL17RD, ILF2, INTS2, IPO5, IPO7, IRF2, ITGA6, ITGB5, KCNJ5, KDM3B, KIF11, KIF20A,
KLF10, KLHL5, LCLAT1, LCN2, LIMS3, LOC100130468, LOC100506728, LOC100506979, LOC100509558, LOC284023, LOC93622, LPCAT2, LSM1, LSM12, LSM4, LSM5, LTA4H, LYRM1, MAFF, MAGOH, MALL, MCM2, MCM3, MCM6, MCM7,
MELK, METTL9, MGAT5, MIR1244-3, MMD, MND1, MORC4, MRPL18, MSH2, MSL2, NAA20, NCAPD2, NCAPG2, NCAPH, NDC80, NEIL3, NEK7, NELL2, NEMP1, NET1, NGFR, NIP7, NME1, NRARP, NUCKS1,
NUDT15, NUP107, NUP35, NXT1, OSBPL3, PA2G4, PABPC4, PALD1, PARP4, PBK, PCBP1, PCLAF, PCNA, PDGFA, PIM1, PKIG, PLS1, PMAIP1, POC1B, POLA1, POLE2, PPIL3, PPP1R2, PRIM1, PRKCI,
PRKDC, PTGES3, PTMA, PTMAP5, PTPRN2, RAB8A, RAD51AP1, RANBP1, RBBP8, RBM7, RBX1, RCC2, RFC3, RFC4, RFC5, RFLNB, RFWD3, RHNO1, RMI1, RMI2, RNPS1, RPA2, RPA3, RPIA, RRM1,
RRM2, RRM2B, RUMY4, SAT1, SAV1, SCD, SDHAF3, SEH1L, SEPTIN10, SERPINE1, SH3KBP1, SINHCAF, SKA2, SLBP, SLC16A1, SLC16A6, SLC20A1, SLC25A32, SLC25A5, SLC39A10, SLC7A5, SMC2, SMC4, SMURF2, SNRNP40,
SNRPG, SORBS1, SOX9, SPC25, SPIN1, SPIN4, SPRY2, SPRY4, SPRY4-IT1, SRRM1, SRSF2, STARD4, STIL, STIP1, SUDS3, SYNE3, TBC1D4, TBL1XR1, TGFBI, TIAM1, TINAGL1, TIPARP, TMA7, TMEM135, TMEM163,
TMEM243, TMEM258, TMEM47, TNFRSF1B, TNS4, TPST1, TRBC1, TRIP13, TSPAN5, TYMS, UBE2C, UBE2T, UBR7, UHRF1, UNG, USP1, UXS1, VRK1, WNT5A, YAP1, YBX1, ZFAND1, ZIC2, ZNF280C, ZNF367,
ZWINT
